Gene list: GSE125211 0 V 1 NICOTINAMIDE MOUSE
Species: Mus musculus
Database: Enrichr library RummaGEO DrugPerturbations 2025
Study: GSE125211
Set type: genes differentially expressed after treatment with a drug or compound
Resource: https://rummageo.com/

Up-regulated or higher (994):
Dyrk1b, Ocln, Cdhr4, Tob2, Tfeb, Enho, Ezh1, Hdgfl3, Ltbp3, Lurap1, Klc3, Slc16a2, Egr1, Mmp17, Tapbpl, Ehbp1l1, Adrb2, Osgin1, Ephx1, Tuba1b, Arhgap25, Mink1, Ppp1r3b, Gfpt2, Zfp382,
Mybl1, Yes1, Gpc1, Armcx3, Lmo2, Fgd5, Nfatc2, Spata13, Eya1, Blvrb, Shisa5, Mapk9, Nr4a1, Ehd2, Map4k3, Sys1, Selenow, Lhcgr, Ptpn18, Cdkn1a, Pdlim7, Cdkn1c, Ppp1r16b, Arc, Btg2,
Plpp3, Tmbim1, Tinagl1, Tmem71, Qsox1, Sh3bgrl2, Sema7a, Id2, Ndfip1, Begain, F11r, Cracr2b, Lpar6, Lax1, Scpep1, Snx11, Ldhb, Atg16l2, Afdn, Map3k12, Plekhf1, Tfec, Mppe1, Tmco4, Cpne8,
Eid2, Htatip2, Fcgrt, Boc, Syap1, Sox18, Kank2, Parp10, Plp2, Tbk1, Tax1bp3, Tnni2, Retreg1, Smagp, Ndel1, Pias4, Tmem127, Tbkbp1, Llgl2, Blcap, Fam234a, Ginm1, Terf2ip, Anxa5, Tmem37,
Wnt10b, Smox, Fbxl15, Rint1, Myo5c, Lmcd1, Frmd6, Rgl2, Cep112, Plk2, Ptges, Mpp2, Jazf1, Rnpc3, S100a11, Tuft1, Pls3, Sulf2, Clic6, Pgap6, Prrg4, Tgfb1i1, Samd4b, Pea15a, Irf2bpl,
Tmem163, Ndn, Plpbp, Dync1i1, Adprm, Akap8l, Tpbg, Rnasel, Cerk, Pfkfb4, Kiz, Tbxas1, Isca1, Selenop, Ctsc, Ifngr2, Nrbp2, KIAA0825, Spata33, Mtss2, Rorc, Ccdc136, Man1c1, Cracd, Ctsb,
Krcc1, Pou2f2, Maged2, Jag1, Npdc1, Cbx6, Hoxb8, Prmt2, Wdr35, Pgr, Paxbp1, Anxa7, Nprl2, Tigd3, Xpc, Eepd1, Rhag, Klf3, Armc7, Mmp14, Col4a1, Coq8a, Ecm1, Litaf, Hid1,
Gramd1a, Nsmf, Hrh2, Map3k14, Fbxo30, Scmh1, Ryk, Lmna, Syt9, Adprh, Rgmb, Mesd, Abhd8, Tmem140, Sec14l1, Ghdc, Sesn2, Nipa1, Plxna1, Limd2, Plin3, Grn, Hes1, Mfhas1, Tmem50b,
Fhl1, Dnase1l1, Bcam, Lcp2, Ell2, Nfe2l2, Pcp4l1, Srxn1, Cavin3, FTL, Numbl, Ago4, Dock9, Ncoa7, Tgm5, Lfng, Sytl5, Oaf, Pgpep1, Lgals8, Dusp5, Slc66a2, Map1lc3b, Scrn1, Grina,
Lin9, Fam20b, Plpp1, Spats2l, Trip6, Efna1, Tspan8, Susd6, Bcl9l, Bbc3, Itsn1, Trim3, Fbxo2, Smarcd3, Plagl1, Uap1, Hsd17b10, Dennd5a, Prdm16, Syne2, Fads2, DYNLT2, Ssx2ip, Tcf7l1, B3gnt8,
Pxylp1, Ctnnal1, Cln3, Rras, Il12a, Zfr2, Timp1, Cnnm4, Sqstm1, Rhbdf2, Lzts3, Traf1, Slc67a1, Mnmip1, Eva1b, Slamf1, Dusp28, Ldlrap1, Naprt, Slc25a30, Mapre3, Ptn, Lmo1, Sirpa, Tom1l2,
Rab11fip5, Neo1, Alox12, Arrdc4, Srr, Ahnak, Ptger4, Procr, Zfp667, Gas6, Hlf, S100a13, Fbxo21, Dennd3, Sft2d2, Cybc1, Ube2h, Plscr4, Snn, Trafd1, Hmgn3, Tnfsf4, Camk2d, Sc5d, Zbtb42,
Cpt1c, Aldoc, Laptm4b, Vps26c, Gprc5a, Cd151, Mllt3, Klf9, Hoxb5, Vdr, Abcg2, Rabac1, Usp24, Fzd9, Tcf19, Map4k2, Trim8, Sqor, Il18, Nbeal2, Nqo1, Rnf103, Mfsd6, Wsb2, Tor4a,
Tbc1d8, Efnb1, Rgs3, Cby1, Nabp1, Rhoj, Taldo1, Zfp672, Dck, Ccdc85b, Chst7, Lancl3, Lpin1, Insig2, Lbp, Leprot, Slc2a8, Atp6v0b, Map3k3, Tns2, Uba7, Npr2, Kazald1, Gch1, Ppp1r12c,
Azin2, Sema6c, Ak1, Hif3a, Cep55, Gtpbp2, Fam110a, Cd68, Slc66a3, Igf2, Prcp, Hmga1, Dok1, Art4, Crybg1, Dok4, Tie1, Bcl9, Myo1d, Rab6a, Mboat2, Galnt2, Obsl1, Pnrc2, Csgalnact1, Alg1,
Tcaf1, Lyl1, Cbr3, Asah1, Pals1, Dok2, Gimap8, Zfp367, Fez1, Ampd3, Trp53i13, Nek8, Ncam1, Crim1, Clu, Cd83, Mcoln1, Agpat3, Fgfr3, Ninj1, Slc52a3, Arhgap31, Pde4b, Irf1, Nck1,
Stard8, Sorbs3, Slc40a1, Tob1, Hbp1, Laptm5, Slco4a1, Hsdl2, Sgpl1, Alcam, Selenom, Card10, Plcl1, Mip, Pdk4, Zc3h6, Ddr1, Klf11, Cd81, Phf13, Ralgds, Abhd6, Sgce, Plpp6, Exoc3l,
Myadm, Trex1, Klhl4, Lamc1, Myof, Irf6, Mfng, Tubb2a, Slc9a2, Rhoc, Gpr157, Pik3ip1, Csrp2, Emp2, Tnfrsf1b, Fam131a, Tmem38a, Adcy7, Hoxb2, Capg, Ptprn, Nkx2-3, Agpat4, Runx1t1, B4galt6,
Mapk8ip3, Ldlr, Cep170b, Aplp2, Plxnb2, Fam20c, Aph1b, Slc4a2, Fam181b, Fbxo25, Hoxb9, Atat1, Mecom, Mis12, Col4a2, Epb41l4b, Glul, Adgre5, Eeig1, Ptk2, Afap1l1, Tcf7l2, Vangl1, Prom2, Nemp1,
Igf2r, Mpnd, Phlda3, Sun1, Castor2, Tmem47, Hnmt, Prnp, Snta1, Tnfrsf1a, Prkcq, Bcl6b, S100a10, Npnt, Tm4sf1, Coro2b, Sult1a1, Gpx8, Lipe, Lsr, Pde9a, Slc26a11, Gng11, Yod1, Map2k3,
Ppfibp2, Nptxr, Gca, Ccdc14, Samtor, Armh4, Ypel3, Prxl2c, Foxa3, Dgkq, Itga3, Msmo1, Plekhb2, Nkx3-1, Fam114a1, Sdc1, Vhl, Trim21, Pkm, Frmd8, Gcnt2, Trp53i11, Cfap20dc, Tmem63b, Arhgef3,
Lrp10, Evc, Ccdc60, Ucn, Kcnip3, Pygo2, S1pr4, Stxbp1, Pld3, Fstl1, Rab3il1, Mdm2, Idi1, Prdx4, Pex11a, Mapk12, Bcl11b, Bmpr1a, Mxd3, Zdhhc2, Tnip3, Obscn, Clip3, Tsc22d3, Slc31a2,
Snx33, Eda2r, Slc35f5, Cttnbp2nl, Elmo3, Loxl3, Dglucy, Spata6, Pigh, Rapgef5, Rab11fip3, Arhgef17, Gpr132, Il11ra1, Fth1, Selp, Ctso, Tapbp, Mast3, Slc35e4, Ttc38, Smpdl3a, Kpna4, Cd82, Abhd4,
Ppm1h, Ddit4, Cpq, C2cd2l, Rnd2, Nfil3, Kalrn, Fgd1, Ptpn14, Mturn, Sgms1, Ddit4l, Ecscr, S100a4, Fosl2, Ccm2, Ifi30, Por, Ptpn21, Serping1, Csf1, Psap, Armcx2, Cltb, Ccdc69,
Pkn1, Nod1, Nckap1, Gtse1, Cish, Anapc2, Ldaf1, Smurf1, Plekhg5, Cimip3, Nfkb2, Jup, Vps37a, Dgkg, Slc44a1, Mindy1, Nrg4, Carhsp1, Rbfox2, Lpp, Map3k5, Nectin4, Rhof, Rnf169, Rgs1,
Dram2, Gdf15, Rhoq, Tead2, Rassf2, Klhl36, Pkd1, Prkd1, Plekhg6, Tceal1, Nap1l3, Ankrd13d, Ocel1, Rhbdf1, Vipr2, Tfe3, Afp, Stx7, Bend7, Plekho2, Pdgfd, Rassf8, Esam, Nbr1, Prkcb, Slc27a1,
Nbea, Txndc16, Rab11fip1, Tspan2, Sbf2, Mospd2, Lrrc49, Gprasp2, Idnk, Rapgef2, Ripk1, Cldn7, Mims2, Insig1, Gpr137b, Ncor2, Plekhg1, Il1rapl2, Caskin2, Rtkn, Eno2, Abtb2, Creld1, Clcn3, Mprip,
Nicol1, Efcc1, Nceh1, Ccng1, E2f7, Slc43a2, Nfkbiz, Eng, Sertad3, Sbno2, Slc39a13, Inka2, Dstn, Tmem62, Ier3, Mocos, Csrnp1, Triobp, Ndrg2, Cnot12, Plxdc2, Dock6, Rnf25, Angptl2, Tsc22d1,
Mmp16, Enpp5, Tgm2, B4gat1, Hmgcs1, Pfkfb2, Cfap300, Ro60, Jam2, Cibar1, Tbc1d9, Armcx6, Fgr, Pdzk1ip1, Ptk2b, Ctsf, Vmac, Cysltr2, Cyb5a, Psrc1, Il4ra, Glipr2, Lemd3, Adgra3, Pnrc1,
Bcl6, Pfkp, Trp53inp1, Wdr19, Nadk2, Glipr1, Fbxo44, Rad52, Plagl2, Mvp, Apbb1, Slc41a1, Ypel5, Adgra2, Rilp, Tspan17, Pick1, Ptprk, Igf2bp2, Rbms1, Mpl, Fgfr1, Hoxa10, Dnajc4, Arhgap29,
Niban2, Zfp365, Eps8l2, Zcchc24, Map3k11, Dkkl1, Zfp354b, Galnt12, Pir, Wfdc2, Phf1, Cers5, Pde3b, Pigc, Nsg1, Stat2, Cd84, Trim47, Rprm, Srms, Lrrc51, Ctsh, Megf8, Mylk, Syt11,
Herc3, Robo4, Slc27a6, Pygm, Clcf1, Dennd6b, Ebi3, Habp4, Me1, Ccdc149, Fhdc1, Arl6, Cmtm8, Relb, Wdr54, Slc16a9, Golga1, Sla2, Ube2t, Mxd1, Dusp4, Myl6b, Tmem271rt, Lst1, Ttc23,
Plppr2, Btd, Gba2, Rasip1, Fam110c, Vasn, Trpm4, Ltbp4, Rab43, Ephb4, Cx3cl1, Ulk1, St14, Bhlhe40, Antxr2, Rdh12, Rfxank, Amotl2, Ppp1r18, P4htm, Slc48a1, Mgst1, Mageh1, Ube2w, Plscr2,
Cd200r1, Cbx7, Itga6, Tmem109, Net1, Gpatch11, Cav2, Ptms, Tent4b, Mafg, Acox1, Mmrn1, St3gal2, Tnfrsf12a, S100a6, Lama4, Zbtb4, Cers4, Ska2, Ccnd1, Sh2b3, Nrgn, Ormdl3, Gata3, B4galt4,
Fosl1, Vsig10, Chrnb1, Fdft1, Gsn, Pth2, Slc2a3, Atg9a, Phactr2, Fas, Clec7a, Igf2bp1, Retreg2, Hs3st1, Rapgef3, Il27, Krt18, Cdr2l, Slc19a2, Stat4, Dnaja4, Sertad2, Clec1a, Slc8b1, Ddb2,
Rab15, Evc2, Stxbp5, St3gal1, Esd, Suox, Neurl1b, Hacd4, Lbhd2, Pkp2, Ubl3, Plxnc1, Dennd10, Noxa1, Sfrp1, Slc50a1, Fads3, Mamdc2, Fbxo4, Samd10, Cyp51, Mttp, Slc12a7, Cyp1a1, Nr3c2,
KIAA0930, Irak2, Eya2, Daglb, Cand2, Mpdz, Zmat3, Chst15, Tecpr1, Fam174a, Ube2l6, Def8, Arhgap4, Emcn, Gabarapl1, Gpr171, Zfp467, Bahd1, Stard5, Cdh22, Ltb, Fbxo45, Ei24, Slc22a23, Dsg2,
Sema4f, Prkcd, Pias3, Rbm11, Wls, Myct1, Tmem43, Fndc4, Gmnn, Fat1, Cdan1, Zbtb20, Tmc8, Edem2, Lgals1, Impact, Gsr, Galm, Ccnd3, Rgs14, Glis2, Fam171b, Tada3, Tmub1, Nab2,
Ripply3, Myh10, Flywch1, Il21r, Cavin1, Tamalin, Marveld2, Spint2, Tbc1d10c, Gpr4, TP53TG5, Rilpl2, Plek2, Erp27, Fhip1b, Bcl2l1, Rock2, Col16a1, Tcf15, Lonrf3, Rlig1, Klf6, Pde1b, Tmem53, Laptm4a,
Cyth4, Carmil2, Zfp36l2, Prkag2, Fscn1, Ccdc190, Jam3, Bmf, Plaat3, Rundc1, Samd12, Gclm, Rab5b, Pik3ap1, Orai1, Tlr2, ZNF23

Down-regulated or lower (526):
Bcl2, Drc7, Rpl35a, Nras, Timcc, Prpf19, Srpk1, Hnrnpdl, Sec61b, Ndufb2, Sdsl, Slc25a5, Rps27a, Mc5r, Cpa3, Inpp5b, Slc22a3, Kdm5b, H3c1, Prss57, Eif3g, Ccdc88c, Cct8, Phpt1, Psat1,
Mcm3, Actl6a, Zbtb35, Gdf3, Mthfd2, Cdc25a, B3gnt7, Parvg, Arvcf, Asns, Eif4a1, Mccc1, Phgdh, Hmgb3, Dut, Vash2, Rpl18, Rpl37a, Zbtb16, Ssbp4, HLA-DOB, Micos13, Hnrnpab, Il1r1, Bpifc,
Mtif2, Slc24a3, Pum3, Top1, Robo3, Sh2d5, Nol6, Tmem106c, Cux1, Fabp5, Pno1, Cd52, Bin1, Rpn1, Tgfbi, Emid1, Tnfsf13, Parm1, Dpp4, Lrrc59, Adk, Arhgap30, E2f8, Rps25, Mcm7,
Irag1, Trib3, Lsm7, Tcp1, Hsd17b1, Rpl30, Tomm5, Ezr, Dnajc2, Rps24, Impdh1, Srl, Slc16a1, Dctpp1, Zbed4, Exosc2, Emilin2, Lpar5, Cd34, Suclg1, Snrpe, Selplg, Ttc27, Wdr77, Zeb2,
Tmprss3, Hsp90aa1, Chac1, Rnase6, Npl, Mtfp1, SERF1B, Sinhcaf, Ubxn11, Park7, Prkdc, Nap1l1, Uxt, Ppat, Mapre2, Micos10, Mcm2, Aatk, Pdgfrb, E2f4, Vdac2, Apob, Dph6, Plac8, Ostn,
Samd14, Npm1, Fem1a, Noc4l, Mios, Rps21, Atp5me, Srsf1, Nop2, Wdr12, Galk1, Ndufs4, Zfp422, Snrpf, Thop1, Iars1, Hspa9, Mthfd1, Nudt8, Ddx21, Slc16a6, Or10x1, Padi2, Hells, Abcf2,
Dazap1, Sec22c, Ache, Slc6a9, Fmc1, Llph, P2ry14, Tjp1, Tec, Tmem97, Etfb, Nucleolin, Pdss1, Coro2a, Csf3r, Top1mt, Fbl, Mix23, Dtx4, Sec24d, Mfsd2b, Bdh1, Cox6a2, Icam4, Igfbp7,
Epop, Lgals9, Map3k6, Pus7l, Naa38, Rplp2, Chordc1, Pycr1, Mia2, Haao, Slc6a13, Polr1b, Gmpr, Eif2b3, Yars1, Timeless, Trim58, Wdr43, Nkg7, Cdca7, Herpud1, Cry1, Gng12, Prodh, Cst7,
Ldha, Shmt2, Rps23, Tuba8, Gnl3, Naa10, Cep78, Mrpl54, Srsf10, Atp5mg, Pdcd4, Chchd4, Cnpy2, Pgghg, Arap3, Rpl15, Eftud2, Vegfa, Cars1, Tra2b, Gpt2, Nt5dc2, Rapsn, Tespa1, Tm6sf1,
Mrto4, Etv4, Map2k6, Wdr74, Engase, Pan3, Mrps5, Dnajc6, Cd244a, Gnb4, Rpl34, Atp5mc1, Synpo2, Cyp11a1, Nup210, Rps16, Uchl5, Cox5b, Rabgap1l, Steap3, Kyat3, Palm, Nme4, Psme3, Tada2a,
Itga2b, Snrpd2, Epdr1, Ebna1bp2, Nabp2, Eif2s2, Eif5a, Apex1, Mical1, Slc14a2, Pcyox1l, Cluh, Fyttd1, Rpl38, Pafah2, Pck2, Snrpd3, Mettl5, Hnrnpa1, Uqcc2, Capn3, Rpl28, Ncf4, Arhgap15, Idh2,
Bphl, Tdg, Rasgrp2, Rpl39, Aarsd1, Coxfa4, Mettl1, Gcsam, Mgat5, Wdr18, Serpine2, Rpl23, Amdhd2, Cad, Marcksl1, Nhp2, C1qbp, Rpl31, Serbp1, Aars1, Rrp15, Diras2, Kcnab2, Banf1, Endod1,
Pfkl, Taf4b, Nudt7, Mydgf, Dnajc11, Tab1, Me2, Rps29, Oxct1, Slc18a2, Riok1, Fdx2, Poli, Slc1a4, Trim35, Eno3, Fam117a, Stom, Rpl36a, Bag2, Rnpep, Nudt5, Nckap5l, Arap2, Rpa3,
Hspe1, Ncbp1, Itgal, Hspd1, Ergic1, Naca, Noc2l, Xpot, Psph, Abitram, Uqcr11, Vldlr, Smarcd1, Sdf2l1, Syk, Rps8, Hnrnpa3, Nt5c, Plppr3, Pbx1, Gar1, Gstz1, Mdga1, Tomm40, Abce1,
Sfxn1, C1galt1, Maoa, Psma7, Cycs, Rps17, Myl10, Muc13, Calr, Rps11, Igfbp4, Eprs1, Ydjc, Set, Akr1b1, Nsun2, Rps26, Gata1, Rpl10a, Prmt1, Ppid, Pgam1, Thoc6, Sema4d, Nol10,
Nars1, Glrx5, Rap1b, Cox7c, Spata24, Gcsh, Ptcd3, Rrp12, Kcnj5, Alg3, Rgs10, Dleu7, Dus4l, Rps15, Sppl2b, Sipa1l1, Slc7a8, Lat2, Cct6a, Slc16a3, Klk8, Ecsit, Snu13, Gart, Aldh18a1, Syncrip,
Fcer1a, Nifk, Ptma, Kctd1, Mif, Dnajc15, Sms, Rack1, Hmgn5, Supv3l1, Rpl27, Bsn, Nolc1, Polr1e, Piezo1, Ewsr1, Sntb1, Mri1, Fam78a, Usp5, Trh, Sell, Cd37, Gpatch4, Cox7b,
HLA-DMA, Crip1, Tmem121, Clstn3, Runx3, Itgb7, Thada, Snrpg, Clnk, Flt3, Tufm, Dera, Atp5mk, Tmsb10, Eml2, Cdk6, Bcat1, Acsl3, Hypk, Rpp40, Ass1, Ftsj3, Rpl5, Galnt6, Rps28,
Ndrg1, Sh3bgrl3, Add3, TAS2R3, Cox6a1, Pcdha6, Hmbs, Faah, Magohb, Syce2, Erh, Rpl13a, Cbx3, Dkc1, Cd27, Clec4e, Spta1, Dot1l, Pnck, Tomm7, Swi5, Pprc1, Gmfg, Rnf144a, Nlrc3,
Smim13, Prpf31, Fgf3, Slc7a5, Rps13, Srm, G6pc3, Mybl2, Pdap1, Rrp1b, Otulinl, Timm8a1, Fkbp3, Myc, Ube3d, Ak4, Cacybp, Tent5a, Mars1, Ciapin1, Spns3, Rps5, Smyd5, Sumo3, Akr7a5,
Ptpn7, U2af2, Slc7a3, Slc7a1, Bzw2, Mrps28, Ccdc40, Gars1, Slc35d3, Akap1, Rpl21, Slc14a1, Cd180, Uqcrq, Adgrg3, Trmt61a, Rpf2, Ltb4r1, Ttyh2, Lsm12, Btnl9, Atp5mc2, Gzmb, Wdr46, Shmt1
